dihydroergotamine-2081
Homo sapiens, Harmonizome dataset CMAP Signatures of Differentially Expressed Genes for Small Molecules

Set type: small molecule perturbation
Association: gene-small molecule associations by differential expression of gene following small molecule perturbation
Measurement: gene expression by microarray

Increased expression (100):
N4BP1, SERPINB2, CLCN7, DSC2, RAB3IL1, ZNF79, NCOA3, DST, CLUHP3, ABI3BP, SPATS2L, SAYSD1, ADAM17, VAMP2, COL7A1, DUSP7, FZD1, ZNF286A, ARNT, BTN3A1, OTULINL, GTPBP4, SREBF2, S1PR1, LRP5L,
PHC1, FBLN1, NAA60, CLN6, LSM14B, RHOT2, ARHGAP1, FUT4, ZNF76, S100A3, CLCN3, SND1-IT1, JRK, IGF1R, SUGP1, THBS3, MPI, BCKDHB, SLC25A16, IFI6, ATP6V1C1, RC3H2, TSPAN9, CDC25A, C6orf47,
APLP2, TMEM8B, TLN2, LYPD3, RBM19, DNPEP, HHEX, LPIN2, NMT2, SOX4, SNAP23, NSD2, SULT1A2, CCL20, CACNG4, INSIG1, HEG1, CDK19, OVGP1, ETAA1, ZNF84, LYPD1, MDFIC, PI4K2A, ADAM15,
TAF5L, NDE1, LARGE1, FAM174B, MYRF, LY6G6C, FCMR, KDM5A, CLN8, PDGFA, PCDH9, TRIM23, MLX, IRAK4, ERN2, VPS37A, MAFF, MLLT10, MED8, ZFPL1, NUDT6, NADK, CREM, EFNA3, ZNF609

Decreased expression (97):
- ARHGAP10 (Rho GTPase activating protein 10)
- RPAP1 (RNA polymerase II associated protein 1)
- DDX31 (DEAD-box helicase 31)
- NT5C (5', 3'-nucleotidase, cytosolic)
- COG4 (component of oligomeric golgi complex 4)
- MNX1 (motor neuron and pancreas homeobox 1)
- ZNF124 (zinc finger protein 124)
- SLC39A7 (solute carrier family 39 member 7)
- GNG11 (G protein subunit gamma 11)
- TCTN2 (tectonic family member 2)
- ZNF304 (zinc finger protein 304)
- NOD1 (nucleotide binding oligomerization domain containing 1)
- CMKLR2 (chemerin chemokine-like receptor 2)
- ZNF211 (zinc finger protein 211)
- STAG3 (STAG3 cohesin complex component)
- FAM114A2 (family with sequence similarity 114 member A2)
- MUM1
- LONRF3 (LON peptidase N-terminal domain and ring finger 3)
- DBF4B (DBF4B-CDC7 kinase regulatory subunit)
- ZNF767P (zinc finger family member 767, pseudogene)
- SLC2A6 (solute carrier family 2 member 6)
- CCDC85C (coiled-coil domain containing 85C)
- BDH1 (3-hydroxybutyrate dehydrogenase 1)
- FAM53B (family with sequence similarity 53 member B)
- SDC3 (syndecan 3)
- GRAMD4 (GRAM domain containing 4)
- FBXL15 (F-box and leucine rich repeat protein 15)
- RAB33B (RAB33B, member RAS oncogene family)
- PDK1 (pyruvate dehydrogenase kinase 1)
- SMA4
- TUBA3C (tubulin alpha 3c)
- TKFC (triokinase and FMN cyclase)
- CARMIL1 (capping protein regulator and myosin 1 linker 1)
- MED15 (mediator complex subunit 15)
- USP6 (ubiquitin specific peptidase 6)
- PADI1 (peptidyl arginine deiminase 1)
- ANKEF1 (ankyrin repeat and EF-hand domain containing 1)
- EVPL (envoplakin)
- CHCHD7 (coiled-coil-helix-coiled-coil-helix domain containing 7)
- ZNF23 (zinc finger protein 23)
- CACNG1 (calcium voltage-gated channel auxiliary subunit gamma 1)
- TMSB15A (thymosin beta 15A)
- PTGER2 (prostaglandin E receptor 2)
- SIX1 (SIX homeobox 1)
- LPAR6 (lysophosphatidic acid receptor 6)
- SLC12A8 (solute carrier family 12 member 8)
- PDGFRL (platelet derived growth factor receptor like)
- SETD4 (SET domain containing 4)
- DNAJC28 (DnaJ heat shock protein family (Hsp40) member C28)
- RABL3 (RAB, member of RAS oncogene family like 3)
- MAGEF1 (MAGE family member F1)
- DCLRE1A (DNA cross-link repair 1A)
- MICALL2 (MICAL like 2)
- SCMH1 (Scm polycomb group protein homolog 1)
- GDAP1 (ganglioside induced differentiation associated protein 1)
- PC (pyruvate carboxylase)
- NPR3 (natriuretic peptide receptor 3)
- GPRASP1 (G protein-coupled receptor associated sorting protein 1)
- ARL14 (ARF like GTPase 14)
- RAI2 (retinoic acid induced 2)
- ABCA5 (ATP binding cassette subfamily A member 5)
- SH2D2A (SH2 domain containing 2A)
- RUNX1-IT1 (RUNX1 intronic transcript 1)
- RPGR (retinitis pigmentosa GTPase regulator)
- FLCN (folliculin)
- B3GNT3 (UDP-GlcNAc:betaGal beta-1,3-N-acetylglucosaminyltransferase 3)
- F3 (coagulation factor III, tissue factor)
- POTEKP (POTE ankyrin domain family member K, pseudogene)
- PTGES2 (prostaglandin E synthase 2)
- CNKSR1 (connector enhancer of kinase suppressor of Ras 1)
- PITPNM1 (phosphatidylinositol transfer protein membrane associated 1)
- EGF (epidermal growth factor)
- MPP2 (MAGUK p55 scaffold protein 2)
- KRT33A (keratin 33A)
- DOCK1 (dedicator of cytokinesis 1)
- SPSB1 (splA/ryanodine receptor domain and SOCS box containing 1)
- ZNF8 (zinc finger protein 8)
- FMO4 (flavin containing dimethylaniline monoxygenase 4)
- MAN2B2 (mannosidase alpha class 2B member 2)
- NCS1 (neuronal calcium sensor 1)
- CNGB3 (cyclic nucleotide gated channel subunit beta 3)
- SMPDL3B (sphingomyelin phosphodiesterase acid like 3B)
- ZC3H12A (zinc finger CCCH-type containing 12A)
- FAM110B (family with sequence similarity 110 member B)
- MTMR12 (myotubularin related protein 12)
- AAAS (aladin WD repeat nucleoporin)
- ELOVL4 (ELOVL fatty acid elongase 4)
- PIM2 (Pim-2 proto-oncogene, serine/threonine kinase)
- HYAL3 (hyaluronidase 3)
- HIVEP3 (HIVEP zinc finger 3)
- ITGB2 (integrin subunit beta 2)
- CILK1 (ciliogenesis associated kinase 1)
- CTC1 (CST telomere replication complex component 1)
- TRAF6 (TNF receptor associated factor 6)
- ABTB2 (ankyrin repeat and BTB domain containing 2)
- MAPK3 (mitogen-activated protein kinase 3)
- PLCG2 (phospholipase C gamma 2)
